Organism: Homo sapiens
Source: Harmonizome dataset NIBR DRUG-seq U2OS MoA Box Gene Expression Profiles
Set type: drug perturbation
Association: gene-drug perturbation associations by differential expression of gene following drug perturbation
Measurement: gene expression by RNA-seq

Increased expression (67):
S100A6, RPS14, LGALS1, RPL30, PSMB6, TMEM258, UBC, RPL36, NME1-NME2, RPL35, UXT, FAU, S100A2, RPS19, NDUFA11, NDUFB11, MZT2B, RPL18A, C19orf33, RPS3, COX8A, RPS16, NDUFB7, C12orf57, BOLA2B,
CENPX, COX5B, RPL28, RPS7, RPS10, RPS5, GSTP1, PTRHD1, RPS9, RPL13A, MRPL41, PITX1, RPLP2, BLOC1S1, DDTL, NDUFA13, MTLN, SIVA1, NDUFAF8, NDUFA2, NDUFS6, RPL15, NENF, RPP21, RPL8,
EIF3K, PRDX5, BCL7C, RPS18, RPL18, COX6B1, UQCR11, GUK1, COX6A1, SELENOW, PHPT1, OAZ1, GADD45GIP1, SSR4, NDUFB9, SMDT1, LAMTOR4

Decreased expression (1):
NFKBIA

Set: AC-17-PI61_0.01uM
Dose=0.01uM, Papaverine, Phosphodiesterase PDE10A Inhibitors targeting PDE4C, PDE10A, ENPP6 (Novartis, 4680)
Link: https://pubchem.ncbi.nlm.nih.gov/compound/4680
